# CRCGN015_HEPG2_48H:D22

Organism: Homo sapiens
Source: Harmonizome dataset Carcinogenome Chemical Perturbation Carcinogenicity Signatures
Set type: small molecule perturbation
Association: gene-small molecule perturbation associations by differential expression of gene following small molecule perturbation
Measurement: gene expression by L1000 assay

n,n-dimethyl-n'-[3-(trifluoromethyl)phenyl]urea 96.55 um perturbation at 48 h in HEPG2 (Carcinogenome)

Increased expression (15):
- AMDHD2 (amidohydrolase domain containing 2)
- ANO10 (anoctamin 10)
- GNAI1 (G protein subunit alpha i1)
- CNPY3 (canopy FGF signaling regulator 3)
- KIFBP (kinesin family binding protein)
- EPHB2 (EPH receptor B2)
- CALCOCO2 (calcium binding and coiled-coil domain 2)
- CLPX (caseinolytic mitochondrial matrix peptidase chaperone subunit X)
- SAP30L (SAP30 like)
- GPN3 (GPN-loop GTPase 3)
- RPS5 (ribosomal protein S5)
- HSD17B11 (hydroxysteroid 17-beta dehydrogenase 11)
- CHMP6 (charged multivesicular body protein 6)
- SMYD2 (SET and MYND domain containing 2)
- RAP1GDS1 (Rap1 GTPase-GDP dissociation stimulator 1)

Decreased expression (36):
- CXADR (CXADR cell adhesion molecule)
- DNAJC15 (DnaJ heat shock protein family (Hsp40) member C15)
- LOC124907782 (dual specificity protein phosphatase 22)
- MT1X (metallothionein 1X)
- S100P (S100 calcium binding protein P)
- PSMD10 (proteasome 26S subunit, non-ATPase 10)
- BIRC2 (baculoviral IAP repeat containing 2)
- CBL (Cbl proto-oncogene)
- MAFF (MAF bZIP transcription factor F)
- CRELD2 (CRELD disulfide isomerase 2)
- IGFBP7 (insulin like growth factor binding protein 7)
- RBM41 (RNA binding motif protein 41)
- AP1S1 (adaptor related protein complex 1 subunit sigma 1)
- GASK1B (golgi associated kinase 1B)
- CYP21A2 (cytochrome P450 family 21 subfamily A member 2)
- AFF4 (ALF transcription elongation factor 4)
- EIF4G1 (eukaryotic translation initiation factor 4 gamma 1)
- NUSAP1 (nucleolar and spindle associated protein 1)
- MT-ND5 (mitochondrially encoded NADH dehydrogenase 5)
- COG2 (component of oligomeric golgi complex 2)
- ZNF665 (zinc finger protein 665)
- KANSL3 (KAT8 regulatory NSL complex subunit 3)
- ANXA5 (annexin A5)
- NFKBIA (NFKB inhibitor alpha)
- SUPV3L1 (Suv3 like RNA helicase)
- RNF19A (ring finger protein 19A, RBR E3 ubiquitin protein ligase)
- SOS2 (SOS Ras/Rho guanine nucleotide exchange factor 2)
- FCRLB (Fc receptor like B)
- CYP11B1 (cytochrome P450 family 11 subfamily B member 1)
- MAPK8 (mitogen-activated protein kinase 8)
- NBPF10 (NBPF member 10)
- PWWP3A (PWWP domain containing 3A, DNA repair factor)
- RIPK1 (receptor interacting serine/threonine kinase 1)
- NIPAL2 (NIPA like domain containing 2)
- TM9SF3 (transmembrane 9 superfamily member 3)
- CD46 (CD46 molecule)
